Organism: Homo sapiens
Source: Enrichr library LINCS L1000 Chem Pert
Set type: genes differentially expressed after treatment with a drug or compound
Resource: https://clue.io/

Up-regulated or higher (22):
SERPINF1, E2F2, CYP1B1, NR2F2, CLIC3, VAV3, BTG1, S100A8, PTGDS, ZNF331, WT1, FRZB, H2BC8, QPRT, GPX3, CTSZ, CHN1, CERK, PAPSS2, SLC35D1, CAV1, GLUL

Down-regulated or lower (46):
AMIGO2, ANXA3, ARHGEF2, B4GALT5, CCN1, CCND1, CD24, CXCL14, CXCL8, DUSP4, DUSP6, EGR2, EGR3, EPHA2, EZR, F2RL1, FBN1, FOSL1, GDF15, GEM, HMGA2, IER3, IFI27, IGF2BP3, LAMB3,
LDLR, LGALS3BP, LIF, LRRC17, MAFF, MGLL, MYC, NQO1, NT5E, PHLDA1, PROM1, PTHLH, SDC4, SFRP1, SLC16A3, SOWAHC, SOX9, SPINK1, SPP1, SPRY2, SPRY4

Gene set: LJP005 MCF10A 3H-dovitinib-0.04
